Organism: Homo sapiens
Source: CM4AI KOLF21J CRISPRi Gene Perturbation Atlas, Harmonizome

Up-regulated genes (247):
ABHD1, ABHD15, ABI3, ABRA, ACTL6B, ADGB, ADRA1D, ALDH3B1, ALDOB, ANKRD22, ANKRD63, APOH, APOL1, APOL2, ARHGAP10, ARHGAP15, ARMCX5-GPRASP2, ARSF, ASIC3, ATOH8, ATP13A5, AUTS2, BEND2, BGN, BMP3,
BOK, BSX, BTN3A2, C11orf87, C11orf96, C11orf97, C14orf39, C19orf44, C1orf146, C5orf46, C7orf57, CACTIN, CALY, CARNS1, CBLIF, CCDC187, CCN5, CD177, CD5, CD8B2, CDIP1, CEACAM16, CKM, CLDN16, CLEC4D,
COL11A2, COL17A1, COL19A1, COX4I1, COX6B1, CPNE2, CSRP3, CTXND1, CXCL13, CYP2D6, CYP3A43, CYP4B1, DHX57, DNAH8, DRC9, DYNAP, EFCC1, EIF3CL, ELFN2, EPHB3, EPO, EQTN, FAM167A, FAM234B, FAXDC2,
FBXO39, FCER1G, FGL1, FNDC9, FOXC2, FRK, FURIN, FXYD2, FYB1, GIMAP8, GJA9, GMNN, GOLGA6B, GOT1, GRXCR2, H1-8, H2BC17, H2BW1, H2BW2, HEPHL1, HKDC1, HPD, HRG, HRH1, HTRA1,
IL17B, INHBB, INSYN2B, ISLR, ISLR2, IYD, KCNA5, KIAA2012, KIF20B, KLF2, KLK15, KREMEN1, LARP4B, LBH, LBR, LEFTY2, LIPK, LONRF2, LRRK1, LRTM3, MAB21L1, MAGEB1, MAGEB2, MAGOHB, MAP6,
MEIOSIN, MFAP4, MFRP, MPIG6B, MSC, MSX1, MTMR12, MUCL3, MYADM, MYL3, NCR3LG1, NGB, NOD2, NOX3, NPIPB8, NR4A3, NRGN, NSMCE4A, NT5C1B, NUTM2A, NXPH4, OOSP2, OR10A5, OR11H4, OR1C1,
OR2AG1, OR2AT4, OR56A3, OR56B1, P2RX2, PARP8, PBOV1, PCDHAC1, PCLO, PCYOX1L, PDCL2, PEAR1, PF4V1, PIGN, PLA2G2C, PLEKHA7, POLR1F, POTEF, POU5F2, PPP1R27, PPP3CB, PRB2, PRDM5, PROC, PRPF4,
PSCA, PTGER2, PTGS1, PTH2R, PTP4A1, RAB6D, RAPGEF3, RASA4, REC114, RFX7, RHEX, RIC8A, RLN1, RSPH1, SCARB2, SCNN1G, SERPINA10, SHBG, SHOC1, SIGLEC15, SIRT2, SLC11A1, SLC16A8, SLC6A4, SLC8A3,
SMIM22, SMNDC1, SOWAHD, SP100, SPAAR, SPEF1, SPINK9, STING1, SULT1C3, SUN3, SUSD2, SYCP3, SYT5, SYTL4, TACR1, TADA2A, TARM1, TBC1D8B, TBPL1, TBX20, TBXA2R, TECTB, TEKT2, TG, THAP9,
TMEM225B, TMEM270, TMEM82, TMOD4, TMPRSS11F, TRAPPC6B, TRIM10, TRIM15, TRIM29, TRIM32, TSGA13, TSLP, TTC16, UBXN4, UTS2, UTS2B, UTS2R, WDR87, ZBED11, ZNF536, ZNF703, ZNF816

Silenced gene: EHD3
